# SA-440772

Organism: Homo sapiens
Source: Enrichr library LINCS L1000 Chem Pert Consensus Sigs
Set type: genes differentially expressed after treatment with a drug or compound
Resource: https://maayanlab.cloud/sigcom-lincs/#/Download

Up-regulated or higher (246):
ABCC4, ADGRL2, ADIRF, ADRA2A, AFG2B, AGA, ALDOA, ALOX12, ANO1, ANPEP, ANXA1, APOLD1, APOO, ARG2, ATP5F1C, ATP9A, BARD1, BMPR1A, CA2, CAST, CBFB, CCNC, CCNF, CCP110, CCR7,
CD48, CD53, CDCA4, CEACAM7, CENPE, CENPU, CHN1, CLDN10, CMC2, CNN3, COL15A1, COPS4, COX7A2, COX7B, COXFA4, CPQ, CRCT1, CRIP2, CRISP3, CRNN, CSRP2, CXCL14, CYB5R4, CYCS, DEFB1,
DNAJA3, DNAJB1, DUOX1, DUSP5, DUSP7, ECHDC3, EMP1, ENPEP, EPHA3, EPS8, ERGIC2, ERI2, EVI2A, F13A1, FABP5, FKBP1B, FLRT3, FOXF1, FOXG1, FRMD4A, FZD10, FZD6, GALC, GATM, GDF15,
GHR, GIMAP6, GINS1, GMFG, GNAS, GNG11, GPX1, GUCY1A1, HABP2, HBB, HBD, HEY1, HHEX, HK2, HMG20B, HMGN3, HOPX, HOXC10, HSDL2, HSPA14, ICAM2, ID1, ID3, IFI44, IFI44L,
IFI6, IFIT1, IL1RN, ITGAE, ITIH5, JCHAIN, KRT13, KRT15, KRT23, LDHB, LEPROTL1, LGALS1, LMBRD1, LMO2, LPAR6, LRRC17, LY6E, LYPD3, MAFB, MAGEA1, MAGEA12, MAGEA3, MAGEA6, MAL, MCM10,
MCUR1, MDK, MEOX1, MMD, MNAT1, MPC1, MPC2, MPZL2, MRPL15, MRPL40, MRTFB, MT1X, MTERF3, MX1, MYBL1, NDUFA6, NDUFAB1, NDUFB11, NDUFB6, NDUFS4, NELL2, NGRN, NLRP2, NTRK2, NXT1,
OLFM1, OXR1, PAN2, PARP2, PBK, PCOLCE2, PHLDA1, PHYH, PIP4K2B, PITX1, PKIA, PLA1A, PLAC8, PLBD1, PLIN1, PLK1, PLPP3, PLXNC1, PPBP, PPL, PPP1R1A, PPP2R3C, PRIM1, PRPF18, PSCA,
PSMD10, PTN, PTPN13, RAB21, RAB33A, RAB38, RAB9A, RAD54B, RBM3, RBX1, RCBTB2, RGS1, RMI1, RPA3, RPP38, RRAGD, RRS1, RUNX3, RWDD1, S100A12, S100A2, S100A7, SAMSN1, SDC2, SEPHS1,
SEPHS2, SFN, SHOX2, SHROOM2, SIX1, SIX2, SKP1, SLC19A2, SLC30A1, SLC37A4, SLIRP, SLPI, SOX11, SOX9, SPARCL1, SPATA2, SPINK5, SPRR1B, SPRR3, SRGN, SSX1, ST13, STC1, SUB1, SYNM,
TACSTD2, TBC1D31, TCEA1, TEX30, TFPI, TGM3, THAP11, THBD, TMEM70, TNC, TP63, TPPP3, TXN, UBE2C, UQCRQ, VIM, VWF, YTHDF1, ZNF185, ZNF586, ZNF706

Down-regulated or lower (247):
FLNA, CFB, CLIC4, AEBP1, DNAJC10, ENO2, CTSZ, UBE3B, ACTA2, FHL2, CNPY3, PHF1, BNC2, PTPRE, SERPINE2, DHCR7, SLC35E2B, MUC2, GASK1B, HMGCS1, KRT81, ABAT, FNBP1, TNS3, PLOD2,
SELENOP, THBS2, SERPINA3, CEMIP, SAMD4A, IGLL1, SCNN1A, ABCG2, SFRP4, LAMC2, DHCR24, GATA6, FST, MAST2, SPINT2, SOSTDC1, ITGB5, RBP1, ELANE, SYNE2, ETS1, KIAA0753, RARRES1, DSP, MAP3K5,
FUT8, DMTF1, SMCO4, EMX2, LTA4H, EIF5A, HIPK3, CST7, ACADVL, VEGFA, ALDH5A1, AKT1, CXCL8, ABCC2, CLDN1, PXDN, BASP1, RNASE2, FDPS, PLSCR4, PDE4B, SLC7A5, MYB, SEL1L3, GSTT1,
ADAM28, DDAH1, FOSL2, ITGAV, SPON1, GCLC, BCL11A, EIF2S3, LDLR, SIDT2, CCN2, AUTS2, LUC7L3, TRAF5, MBNL2, CAPZB, CHRNA3, MAPK1IP1L, GAB2, SPATA20, VASP, PTGIS, SFTPB, RUNX1, APLP2,
IL32, CACNB2, DIPK1A, PON3, EIF5B, NBL1, JAK1, SLC75A1, CTSG, SRSF1, OBSL1, SRSF11, CALCA, MXRA5, NAV2, TBC1D9B, IRF6, IRS1, SEMA3C, NFKB2, TXNIP, IFITM2, SCG5, TAGLN, COMP,
HLA-DMA, COL4A5, HEPH, STK26, NDRG1, ATXN1, HLA-DQA1, CILP, DNAJC12, NBPF10, ASS1, LMCD1, ADD1, SELENBP1, OPN3, NUPR1, MFAP2, LPP, MYO5C, CXCL3, ZKSCAN1, ARPP19, CTBP2, FANCL, ALOX5AP,
CPB1, SLC12A2, SULF1, SQOR, PAWR, MYH10, IGFBP2, MYRF, COL9A2, SFTPA2, SEMA3B, IRS2, PRTN3, SERPINH1, PSD3, LSS, GPNMB, STAR, HMGB3, COG2, AOPEP, PLP1, TARP, HYAL1, NRXN2,
OXA1L, KCNE4, PEG3, AP2B1, AREG, THBS1, CST3, TLR4, LCK, ENAH, QDPR, PALLD, EIF3F, FADS2, AZU1, VAMP1, CUX1, GCH1, MICAL2, P3H2, SPINK4, KRT19, STMN2, WDR1, MGAT4B,
INHBA, PAPSS2, RGS7, SLC27A2, FOSB, MTCL1, SIK1, MEIS1, ASNS, BPIFA1, MAP7, ALDH1A1, TIMP3, TFF1, KLK5, DMXL2, CDH2, PPP2R5C, LPCAT1, DKK1, FAP, SERPINA1, ICAM1, CTBP1, NIP7,
PLEKHJ1, MYO1B, PCSK1, SNRNP70, FTH1, WT1, PCP4, SH3YL1, ANOS1, GLS, COL11A1, PTPN7, SLC1A1, GAS6, N4BP2L2, ACTN1, PGC, FERMT1, NR4A2, SULT1A1, TES, LRP10
